BRD-K78431006_crizotinib_SKBR3_3_h_3.33_um
Homo sapiens, Harmonizome dataset LINCS L1000 CMAP Signatures of Differentially Expressed Genes for Small Molecules

Set type: small molecule perturbation
Association: gene-small molecule associations by differential expression of gene following small molecule perturbation
Measurement: gene expression by L1000 assay

Increased expression (22):
- HMGCR (3-hydroxy-3-methylglutaryl-CoA reductase)
- MAFF (MAF bZIP transcription factor F)
- IGFBP6 (insulin like growth factor binding protein 6)
- ST3GAL5 (ST3 beta-galactoside alpha-2,3-sialyltransferase 5)
- CLU (clusterin)
- POLG2 (DNA polymerase gamma 2, accessory subunit)
- INSIG1 (insulin induced gene 1)
- 1060P11.3
- OAT (ornithine aminotransferase)
- MAPK13 (mitogen-activated protein kinase 13)
- CXCL11 (C-X-C motif chemokine ligand 11)
- TUBB2A (tubulin beta 2A class IIa)
- CA12 (carbonic anhydrase 12)
- PDGFA (platelet derived growth factor subunit A)
- XIST (X inactive specific transcript)
- CYBA (cytochrome b-245 alpha chain)
- ESR1 (estrogen receptor 1)
- DUSP4 (dual specificity phosphatase 4)
- AXL (AXL receptor tyrosine kinase)
- LPAR1 (lysophosphatidic acid receptor 1)
- AKR1C2 (aldo-keto reductase family 1 member C2)
- FADS1 (fatty acid desaturase 1)

Decreased expression (68):
SPON1, EIF1AY, TSPAN12, FAS, FGFR3, RGS1, MYLK, S100P, MEF2C, FILIP1L, CLIC5, SLC38A1, CLC, HEPH, CD24, KLF5, DDX3Y, ANXA3, GNPTAB, SLC7A11, RPS6KA2, FBN1, CCN2, VCAN, CDKN1B,
ALDOB, BBOX1, REG1A, LYZ, DSC2, LPL, KLK8, CDH11, CHI3L1, TYRP1, COL1A1, PDGFC, ATP10B, PROM1, GNAI1, ITGA6, DKK3, KLK10, CERS6, ANOS1, SLC1A1, NNMT, CXADR, COL11A1, CSRP2,
MMP12, KLK11, GREM1, SULF1, NEDD9, ADRB2, SERPINE1, NPR3, WNT5A, MAPKAPK5, DOK5, SPOCK2, OSBPL1A, COL10A1, PBX3, LOX, CHN1, TAGLN
